linc1608 experiment 161
Mus musculus, LncRNA2Target, expression changes after lncRNA knockdown or overexpression

Genes that go up (7):
- Or4k40 (olfactory receptor family 4 subfamily K member 40)
- Glb1l2 (galactosidase, beta 1-like 2)
- Gm4814 (predicted gene 4814)
- Or10d3 (olfactory receptor family 10 subfamily D member 3)
- Trappc1 (trafficking protein particle complex 1)
- Rwdd2b (RWD domain containing 2B)
- Cdh2 (cadherin 2)

Genes that go down (1):
Emc4
